Pitavastatin (Calcium)_NCI-H460
Homo sapiens, Harmonizome dataset Tahoe Therapeutics Tahoe 100M Perturbation Atlas

Pitavastatin (Calcium) perturbation in NCI-H460 cell line (Tahoe Therapeutics)

Set type: drug perturbation
Association: gene-drug perturbation associations by differential expression of gene following drug perturbation
Measurement: gene expression by RNA-seq

Increased expression (100):
CD55 HSP90AB1 ASPH FN1 SPAG9 CYP1B1 TPT1 PCBP3 RGS2 STC1 SPTBN1 NAMPT IFIH1 BZW1 IFIT3 PSD3 NRCAM HSP90AA1 ANXA1 NAP1L1 CXCL8 INHBA SERPINB2 ATP2B1 LMNA
HNRNPA1 TPI1 WARS1 PTMA ENO1 MYH9 ITPRID2 CD109 TM4SF1 LDHA PGK1 ANXA2 ZC3HAV1 NUCKS1 TMSB4X PPP1R15A NEFL TPM3 NPM1 TNIP1 DYNC1H1 RIGI OASL PRSS23 CXCL5
SAR1A HSPA8 BLTP2 ARL6IP1 PMAIP1 DCBLD2 KDM3A RPL3 RSL1D1 HNRNPA2B1 RAD21 ERRFI1 TOP2A ATP1B1 CALM1 SET PJA2 SCN3A PLAUR DDX5 CALM2 ESM1 RPL4 NFE2L1 RHOB
EEF1B2 B2M TNFAIP3 SMARCA5 ETV3 MAP4K4 KLF6 GNAS EIF3A ITGB1 NRG1 PLEC PRKD3 THSD4 PDLIM5 ALDH3A1 ZFC3H1 ST13 ANGPTL4 FLNB HERC5 DDIT4 YWHAZ RSRC2 SERINC1

Decreased expression (100):
- GAPDH (glyceraldehyde-3-phosphate dehydrogenase)
- EFNA5 (ephrin A5)
- PDE4D (phosphodiesterase 4D)
- RPS6 (ribosomal protein S6)
- IMMP2L (inner mitochondrial membrane peptidase subunit 2)
- RPS23 (ribosomal protein S23)
- PDE10A (phosphodiesterase 10A)
- MT2A (metallothionein 2A)
- COL8A1 (collagen type VIII alpha 1 chain)
- CDH11 (cadherin 11)
- AGAP1 (ArfGAP with GTPase domain, ankyrin repeat and PH domain 1)
- NALF1 (NALCN channel auxiliary factor 1)
- MAML3 (mastermind like transcriptional coactivator 3)
- RPS19 (ribosomal protein S19)
- LIMCH1 (LIM and calponin homology domains 1)
- RPLP1 (ribosomal protein lateral stalk subunit P1)
- GDA (guanine deaminase)
- HERC4 (HECT and RLD domain containing E3 ubiquitin protein ligase 4)
- SMYD3 (SET and MYND domain containing 3)
- SPOCK1 (SPARC (osteonectin), cwcv and kazal like domains proteoglycan 1)
- FTL (ferritin light chain)
- PRKN (parkin RBR E3 ubiquitin protein ligase)
- COL4A5 (collagen type IV alpha 5 chain)
- PTPRM (protein tyrosine phosphatase receptor type M)
- RPS29 (ribosomal protein S29)
- TXNRD1 (thioredoxin reductase 1)
- SORBS2 (sorbin and SH3 domain containing 2)
- AUTS2 (activator of transcription and developmental regulator AUTS2)
- ADGRD1 (adhesion G protein-coupled receptor D1)
- DST (dystonin)
- PABPC1 (poly(A) binding protein cytoplasmic 1)
- PTEN (phosphatase and tensin homolog)
- VIM (vimentin)
- RAD51B (RAD51 paralog B)
- FTH1 (ferritin heavy chain 1)
- JMJD1C (jumonji domain containing 1C)
- RPL28 (ribosomal protein L28)
- MKLN1 (muskelin 1)
- PLEKHA5 (pleckstrin homology domain containing A5)
- RPS27 (ribosomal protein S27)
- TGFBI (transforming growth factor beta induced)
- COL4A6 (collagen type IV alpha 6 chain)
- IGFBP3 (insulin like growth factor binding protein 3)
- ASTN2 (astrotactin 2)
- PITPNC1 (phosphatidylinositol transfer protein cytoplasmic 1)
- TTC28 (tetratricopeptide repeat domain 28)
- RPL36 (ribosomal protein L36)
- CADM2 (cell adhesion molecule 2)
- RPLP2 (ribosomal protein lateral stalk subunit P2)
- MFF (mitochondrial fission factor)
- ASH1L (ASH1 like histone lysine methyltransferase)
- RPL35A (ribosomal protein L35a)
- RPS21 (ribosomal protein S21)
- RPL36A (ribosomal protein L36a)
- POTEF (POTE ankyrin domain family member F)
- RERE (arginine-glutamic acid dipeptide repeats)
- CUX1 (cut like homeobox 1)
- BCAS3 (BCAS3 microtubule associated cell migration factor)
- CSGALNACT1 (chondroitin sulfate N-acetylgalactosaminyltransferase 1)
- RPL31 (ribosomal protein L31)
- CRIM1 (cysteine rich transmembrane BMP regulator 1)
- CDH13 (cadherin 13)
- RPS14 (ribosomal protein S14)
- SRGAP1 (SLIT-ROBO Rho GTPase activating protein 1)
- SLC7A11 (solute carrier family 7 member 11)
- ANTXR1 (ANTXR cell adhesion molecule 1)
- NPAS2 (neuronal PAS domain protein 2)
- SLC2A3 (solute carrier family 2 member 3)
- IGF1R (insulin like growth factor 1 receptor)
- EEF2 (eukaryotic translation elongation factor 2)
- FBXL17 (F-box and leucine rich repeat protein 17)
- RPS13 (ribosomal protein S13)
- PCBP2 (poly(rC) binding protein 2)
- N4BP2L2 (NEDD4 binding protein 2 like 2)
- TENM3 (teneurin transmembrane protein 3)
- GRAMD1B (GRAM domain containing 1B)
- RPS15 (ribosomal protein S15)
- GPC6 (glypican 6)
- RPL5 (ribosomal protein L5)
- BABAM2 (BRISC and BRCA1 A complex member 2)
- VMP1 (vacuole membrane protein 1)
- DPP10 (dipeptidyl peptidase like 10)
- BPTF (bromodomain PHD finger transcription factor)
- HDAC4 (histone deacetylase 4)
- ADAMTS6 (ADAM metallopeptidase with thrombospondin type 1 motif 6)
- ZNF638 (zinc finger protein 638)
- ZCCHC7 (zinc finger CCHC-type containing 7)
- RPS16 (ribosomal protein S16)
- EXOC4 (exocyst complex component 4)
- RPS8 (ribosomal protein S8)
- PHF20 (PHD finger protein 20)
- PRKAA2 (protein kinase AMP-activated catalytic subunit alpha 2)
- BASP1 (brain abundant membrane attached signal protein 1)
- TMSB10 (thymosin beta 10)
- PTPRG (protein tyrosine phosphatase receptor type G)
- DHRSX (dehydrogenase/reductase X-linked)
- GREM2 (gremlin 2, DAN family BMP antagonist)
- P3H2 (prolyl 3-hydroxylase 2)
- PRKRIP1 (PRKR interacting protein 1)
- GPHN (gephyrin)
